LJP006 HS578T 3H-alvocidib-10
Homo sapiens, Enrichr library LINCS L1000 Chem Pert

Set type: genes differentially expressed after treatment with a drug or compound
Resource: https://clue.io/

Up-regulated or higher (63):
- GYG2 (glycogenin 2)
- SFN (stratifin)
- BCHE (butyrylcholinesterase)
- CP (ceruloplasmin)
- TBC1D16 (TBC1 domain family member 16)
- CEACAM6 (CEA cell adhesion molecule 6)
- AKR1C2 (aldo-keto reductase family 1 member C2)
- C3 (complement C3)
- FAM171A1 (family with sequence similarity 171 member A1)
- MYO6 (myosin VI)
- VWA5A (von Willebrand factor A domain containing 5A)
- PAPSS1 (3'-phosphoadenosine 5'-phosphosulfate synthase 1)
- SLC46A3 (solute carrier family 46 member 3)
- GPC4 (glypican 4)
- MXRA5 (matrix remodeling associated 5)
- RUBCNL (rubicon like autophagy enhancer)
- ATP2A3 (ATPase sarcoplasmic/endoplasmic reticulum Ca2+ transporting 3)
- CD47 (CD47 molecule)
- DNAJC12 (DnaJ heat shock protein family (Hsp40) member C12)
- DBI (diazepam binding inhibitor, acyl-CoA binding protein)
- BEX3 (brain expressed X-linked 3)
- TPSAB1 (tryptase alpha/beta 1)
- NMU (neuromedin U)
- SLC26A2 (solute carrier family 26 member 2)
- ITM2A (integral membrane protein 2A)
- ALCAM (activated leukocyte cell adhesion molecule)
- SFTPB (surfactant protein B)
- ASAH1 (N-acylsphingosine amidohydrolase 1)
- QPRT (quinolinate phosphoribosyltransferase)
- LTBP3 (latent transforming growth factor beta binding protein 3)
- CORO1A (coronin 1A)
- LAGE3 (L antigen family member 3)
- SCARB2 (scavenger receptor class B member 2)
- SEL1L3 (SEL1L family member 3)
- ME1 (malic enzyme 1)
- SELENOW (selenoprotein W)
- TPSB2 (tryptase beta 2)
- SELENOP (selenoprotein P)
- CALM1 (calmodulin 1)
- CHIT1 (chitinase 1)
- IFI6 (interferon alpha inducible protein 6)
- CXCL13 (C-X-C motif chemokine ligand 13)
- CHI3L1 (chitinase 3 like 1)
- CFB (complement factor B)
- EIF5A (eukaryotic translation initiation factor 5A)
- SEMA3C (semaphorin 3C)
- SLC4A4 (solute carrier family 4 member 4)
- STEAP1 (STEAP family member 1)
- GALNT1 (polypeptide N-acetylgalactosaminyltransferase 1)
- HACD1 (3-hydroxyacyl-CoA dehydratase 1)
- PRKAR2B (protein kinase cAMP-dependent type II regulatory subunit beta)
- OLFM4 (olfactomedin 4)
- PRKCI (protein kinase C iota)
- CILP (cartilage intermediate layer protein)
- GALNT7 (polypeptide N-acetylgalactosaminyltransferase 7)
- COL6A3 (collagen type VI alpha 3 chain)
- AKR1C1 (aldo-keto reductase family 1 member C1)
- IGL (immunoglobulin lambda locus)
- GLG1 (golgi glycoprotein 1)
- RGS1 (regulator of G protein signaling 1)
- NBL1 (NBL1, DAN family BMP antagonist)
- MMP9 (matrix metallopeptidase 9)
- LCN2 (lipocalin 2)

Down-regulated or lower (143):
ADM, ADO, AHNAK, AHR, AKAP12, AMOTL2, APOLD1, ARID5B, ARL4C, ARMCX1, ATF3, BAMBI, BMP2, BTG1, CALML5, CCN1, CCNA2, CCNL1, CDCA4, CDK7, CDKN1B, CEBPB, CEBPG, CHD1, COIL,
DDIT4, DEPP1, DKK1, DNAJB1, DNAJB4, DUSP1, DUSP5, DUSP6, EDN1, EIF5, EMX2, EPHA2, ETS2, F2RL1, FASTKD5, FEM1B, FOSL1, FOXG1, FZD10, GADD45A, GADD45B, GARRE1, GATA2, GDF15, GEM,
HBEGF, HERPUD1, HES1, HMOX1, HOXA10, HOXA5, HOXB7, HSPA6, ID1, ID2, ID3, IER2, IER3, IER5, INSIG1, JUN, JUNB, KAT6A, KAZN, KBTBD2, KLF10, KLF11, KLF4, KLF6, KLF9,
KLK6, LDLR, LIF, LMO2, LOC388796, MAFB, MAFF, MAPK6, MAT2A, MCL1, MSX1, MYBL1, MYC, NEDD9, NET1, NFIL3, NFKBIA, NGDN, NOTCH2NLA, OSR2, PARP2, PDGFA, PHLDA1, PLEKHF2, PLPP3,
RBM15, RCAN1, RGS2, RHOB, RIN2, RLF, RND3, RNMT, RRS1, SCAF8, SERPINB2, SERTAD2, SGK1, SIK1, SLC38A2, SLC5A3, SMAD3, SMAD7, SNAI2, SOX9, SRGN, STC2, SUV39H1, TBP, TFAP2A,
TFAP2C, TGFBR3, TGIF1, TIPARP, TLR4, TOB2, TSC22D2, TUFT1, VCAN, VEGFA, VEZF1, WEE1, ZCCHC8, ZEB2, ZFAND5, ZFP36, ZFP36L2, ZNF12
